Set: BRD-K94018295_STOCK2S-79598_MCF7_24.0_h_10.0_um
Species: Homo sapiens
Database: Harmonizome dataset LINCS L1000 CMAP Signatures of Differentially Expressed Genes for Small Molecules
Set type: small molecule perturbation
Association: gene-small molecule associations by differential expression of gene following small molecule perturbation
Measurement: gene expression by L1000 assay

Increased expression (90):
A2M, VGLL1, SLC7A11, DUSP1, GNAS, NEBL, MPZL2, PLPP3, FTH1, ATF3, PERP, AKR1C2, CBS, EPHX1, BGN, NR0B1, JUN, TSKU, AMIGO2, DDIT3, EPAS1, IFRD1, G6PD, GADD45B, TRIB3,
RAP1GAP, WARS1, GCLC, STON1, AZGP1, GDF15, ATF4, ABHD4, CXCL9, NIBAN1, TMEM158, AKR1C1, TXNRD1, COL5A2, CES1, FOSL1, CHAC1, GABRE, NQO1, SLC7A5, ALDH3A1, ADM, HMOX1, SLC3A2, SULF1,
ME1, TRIM29, SOX4, GADD45A, NUPR1, PRUNE2, FZD5, NFKBIA, CTSL, TRIM16, DDIT4, GCLM, VAT1, CYP1A1, GPX2, PHGDH, TIMP3, COLEC12, ASNS, AREG, TIPARP, AKR1B10, PGD, FOXO1, UPP1,
NFIL3, KLF6, ABCB6, ST3GAL1, VWF, ZFP36, SQSTM1, CXCL10, GABBR2, AKR1C3, 1060P11.3, CAV1, RND3, RGCC, TKT

Decreased expression (45):
- SLC4A4 (solute carrier family 4 member 4)
- FASTKD5 (FASTK mitochondrial RNA regulator 5)
- GINS2 (GINS complex subunit 2)
- SFPQ (splicing factor proline and glutamine rich)
- DHRS2 (dehydrogenase/reductase 2)
- LSM2 (LSM2 homolog, U6 small nuclear RNA and mRNA degradation associated)
- BST2 (bone marrow stromal cell antigen 2)
- RGS4 (regulator of G protein signaling 4)
- BIRC5 (baculoviral IAP repeat containing 5)
- NR2F2 (nuclear receptor subfamily 2 group F member 2)
- EIF5A (eukaryotic translation initiation factor 5A)
- B3GNT1
- CTSH (cathepsin H)
- RBP1 (retinol binding protein 1)
- GHR (growth hormone receptor)
- DLGAP5 (DLG associated protein 5)
- ESR1 (estrogen receptor 1)
- NTS (neurotensin)
- UBE2C (ubiquitin conjugating enzyme E2 C)
- SNRNP25 (small nuclear ribonucleoprotein U11/U12 subunit 25)
- ATP6V0E1 (ATPase H+ transporting V0 subunit e1)
- IFITM1 (interferon induced transmembrane protein 1)
- TFPI2 (tissue factor pathway inhibitor 2)
- P4HA1 (prolyl 4-hydroxylase subunit alpha 1)
- C2CD5 (C2 calcium dependent domain containing 5)
- MGAT2 (alpha-1,6-mannosyl-glycoprotein 2-beta-N-acetylglucosaminyltransferase)
- POLE2 (DNA polymerase epsilon 2, accessory subunit)
- NAT1 (N-acetyltransferase 1)
- ASRGL1 (asparaginase and isoaspartyl peptidase 1)
- PLK1 (polo like kinase 1)
- LAPTM4B (lysosomal protein transmembrane 4 beta)
- HEXIM1 (HEXIM P-TEFb complex subunit 1)
- SCGB2A2 (secretoglobin family 2A member 2)
- PRKAR2B (protein kinase cAMP-dependent type II regulatory subunit beta)
- TFRC (transferrin receptor)
- CYBA (cytochrome b-245 alpha chain)
- EED (embryonic ectoderm development)
- IFITM2 (interferon induced transmembrane protein 2)
- DCK (deoxycytidine kinase)
- CPS1 (carbamoyl-phosphate synthase 1)
- PTP4A2 (protein tyrosine phosphatase 4A2)
- LAGE3 (L antigen family member 3)
- BAG3 (BAG cochaperone 3)
- RFC2 (replication factor C subunit 2)
- MUC1 (mucin 1, cell surface associated)
